Sparteine-2222 uM in DMSO-Rat-Primary rat hepatocytes-0.67d
Rattus norvegicus, Enrichr library DrugMatrix

Set type: genes differentially expressed in rat or human cells and tissues after a compound
Resource: https://ntp.niehs.nih.gov/drugmatrix/

Up-regulated or higher (294):
Mat2b, Eif3a, Litaf, Ap1ar, Ube2j1, Mak16, Atf3, Prmt2ip, Gar1, Cdc42, Apoc1, Hmox1, Atp5mc2, Casp7, Zfp280d, Arfgap3, H1f0, Tor1aip1, Lrrfip2, Wtap, Tpm4, Ube2b, Cks2, G0s2, Fnbp4,
Abcf2, Fam107b, Fabp1, Nob1, Retreg1, Ndrg1, Hadhb, Pim1, Acy1, Wdfy1, Rab5a, Txndc12, Chac1, Gadd45a, Utp3, Serpind1, Usp33, Tnfrsf12a, Fosl1, Rhoa, Klf6, Trim35, Serpina3c, Ifrd1, Ugp2,
Enc1, Mrpl53, Rab21, Osbp, Wbp2, Tent2, Orm1, Kdelr2, Birc2, Atp2b1, Slc48a1, Qki, Dot1l, Pnrc1, Zfp330, Fkbp1a, Pfdn2, Puf60, Smndc1, Ube2g1, Fth1, Stbd1, Maml3, Oser1, Pgam1,
Srxn1, Pitrm1, Sod2, Cisd3, Atp6ap2, Commd6, Cyp3a18, Hbp1, Chmp5, Phlda3, Itpkc, Kansl2, Sts, Cxcl10, Cul3, Msl2, Tmem11, Cdc5l, Erlin1, Rsad2, Pno1, B3galnt1, Stk10, Timm10, Fhl2,
Agt, C9, C17h6orf62-ps1, Rnf2, Slc35f5, Gnai3, Ccnl1, Rhog, Hp, Pdcd6, Slc3a2, Pck1, Hmgb2, Eif2s2, Sars1, Wdr12, Cyp2c11, Slc38a2, Mrps18b, Msmo1, Dennd5a, Brpf1, Tsc22d2, Rnps1, Psmd4,
Psma4, Fbxl3, P4ha1, Abi1, Kctd6, Pdgfa, Mthfd2, Kansl3, Emc3, Ccng1, Tob2, Tprg1l, Gnpda2, Ca3, Klc1, Nop53, Zwint, Gtpbp2, Slc19a2, Llph-ps1, Tecpr1, Cldnd1, Zeb1, C1qbp, Pts,
Nupr1, Vdac2, Pdk4, Rps3a, RGD1563521, Etf1, Pelo, Dstn, HIAT1, Zfp36l2, Ccnt2, Lamtor3, Lmbrd1, Golga7, Herpud1, Sypl1, Ccdc86, Spsb1, Txnl4b, Lyar, Ybx1, Commd9, Cxcl9, Ccnh, Tollip,
Tcp11l2, Cxcl2, Adm, Pcbp1, Slc2a1, LOC103690178, Commd8, Fen1, Cycs, Snx2, Gpbp1, Ppp1r3c, Zfp36, Rpl12, Eef1e1, Timcc, Ddi2, Srsf11, Klf9, LOC100912041, Ddx24, Hrg, Tceal9, Ahcy, Npm1,
Slc25a33, Fbxo7, Jtb, Nup153, Btbd10, RGD1561181, Vdac3, Cxcl1, Smim14, Pvr, Rmi1, Azgp1, Itih3, Crem, Dnajb9, Gabarap, Btf3, Pdrg1, Plk2, Acta2, Ube2f, Ppp1r15a, Depp1, Cyp2e1, Secisbp2l,
RGD1565157, Sec22b, Atp6v1f, Ubald1, Casp4, Dsp, Sult1e1, Ube2g2, Atp6v0b, Osgin1, Hspb8, Ldha, Sert1, Tmem39a, Bzw1, Tbca, Map2k5, Cdkn1a, Lyrm1, Havcr1, Arih1, Rab11fip5, Ltv1, Akr1b15, Sdcbp,
Rheb, Rpl6, Mapk6, Hbs1l, Gdf15, Lamp1, Pmvk, Klf4, Hspa5, Ibsp, Ddx27, Brd2, Cox5a, Smad4, Lsm14a, Smad5, Mef2a, Gars1, Cnppd1, P4hb, Isg20l1, Rpl10a, Serpina3m, Atg12, Chtopl1,
Pnpla2, Gnmt, Eif2s1, Slc20a1, Ndel1, Pttg1ip, Lamp2, Mrto4, Yipf5, Cyp3a23-3a1, Cox17, Arl8b, Glmp, Bri3, Serpina3n, Rsl1d1, Map2k1, Dnase2b, Yae1

Down-regulated or lower (306):
Cyp1a2, Ppp1ca, Acaa2, Ethe1, Tubb5, Hmga2, Mrps35, Selenof, Hspe1, Mrps12, Samm50, Snrpel1, Pdlim1, Prdx2, Acadl, Calm3, Rbis, Tm4sf4, Cyp51, Lias, Rps20, Txn1, Sigmar1, Hcfc1r1, Akr7a3,
Cfi, Tagln2, Ppp2cb, Psmb3, Hspa8, F10, Nedd8, Itpa, Mgat1, Stap2, RGD1564906, Wsb2, Fads3, Tceal8, Lyplal1, Auh, LOC120102456, Hprt1, Lsr, Prdx4, Esd, Ak3, Tmem176a, Tardbp, Tpt1,
Atp5mc3, Mrps33, Apoa1, Ephx1, Slc16a3, Rhoc, Rbpms2, Msrb1, Usp5, Emc10, P4ha2, Atp5f1c, Rnf128, Actl6a, Dalrd3, Fads1, Tst, Ubl3, Rnls, Pecr, Wfdc2, LOC100910973, Sub1, Lhpp, Psmd6,
Mrpl17, Slc39a4, Gstm1, Gsta3, Dhrs1, Eef1b2, Comtd1, Uqcrh, Cib1, Ilk, Mgmt, Mal2, Tmem50a, Glul, Rps10, Gsta2, Wbp1l, Sdhb, Abcb6, Proc, Tmem97, F5, Slc22a18, Tmem147, Sdf4, Rpsa,
Atp5f1d, Agrn, Hadh, Tmed2, Adi1, Shmt2, Grhpr, Psme2, Spp2, Hnrnpm, Vps29, Suclg1, Alcam, Aldh3a2, Ninj1, Akr1a1, Rack1, Zfp36l1, Use1, Atp5pb, Atp5mc1, Cdv3l1, Ndufb5, Swi5, Ctsf,
Babam1, Gbe1, Tubb4b, Sox4, Slc22a1, Tacr1, Selenbp1, Copz1, Calm2, Tram1, Hsbp1, Lgals3, Nherf1, Ppa1, Hmgn3, Cyp2c22, Srd5a1, C2, Plcg1, Canx, Enpp3, Tmem256, Uxt, Cyb5a, Mif,
Perp, Cidea, Nsdhl, Psma6, Ttc13, Sec11a, Rab5if, Psme1, Stt3b, Bsg, Psmb10, Tmem14c, Tes, Rpl39, Eef2, Slc25a3, Cp, Rnf5, Eci3, C13h1orf115, Tgm2, Dram2, Cnp, Tcp1, Shfl,
LOC100125365, Adora3, Apoe, Mtarc2, Stat3, Ebpl, Slc40a1, Ndufb8, Snw1, Trim27, Hmgn1, Abcb11, Tmem223, Atp5mf, Ppp2ca, Sptbn1, Glod5, Nlgn2, Plpp2, Tspan3, Mrps30, Cideb, Immt, Ndufb11, Tsen34,
Vps9d1, Egln1, Ube2l6, Mrpl28, Urod, Ndufaf8, Cxcl16, Serpina10, Bcap31, Gstp1, Psmd3, Cavin3, Cdipt, Smpd1, Myadm, Mrpl16, Psmb9, Atp5f1a, Cd1d1, Mbd3, Mfge8, Creld2, Gnpnat1, Urah, Uso1,
Vtn, Ostf1, Nedd4, Ldhal1, Ndufs7, Gadd45gip1, Rbp1, Creg1, Kcna2, Rps11, Flna, Itm2c, Vmp1, Cope, Cdh1, Acp2, Arf4, Furin, Tuba1b, Pgrmc1, S100a16, Rarres2, Cd63, Tmem205, Exosc4,
Rpl29, Gda, Ndufa5, Cops9, Rbbp7, Ptgr1, Ndufs2, Alg5, Decr1, Rnaset2, Mpp1, Cr1l, Gnb1, Trir, Ssr2, Pnp, Clu, Lurap1l, Irf7, Cxxc5, Sod1, Tmem134, Bola1, Anp32a, Mrps7,
Pon2, Lage3, Ttn, Plbd2, Ddx54, Mrpl18, Prdx1, Sephs1, Skap2, Popdc2, Slc4a4, Cpne3, Purb, Mpnd, Trap1, Dpp4, Fkbp11, Rnf10, Comt, Dnpep, Cldn3, Lamtor2, Acadvl, Gusb, UGT1A6,
Anapc5, Mogs, Coa5, Nipsnap3a, Sumo3
